KLF17
Homo sapiens, CM4AI KOLF21J CRISPRi Gene Perturbation Atlas, Harmonizome

Up-regulated genes (255):
BMPR1A CTXND2 SPMIP4 BARHL1 CSF1R RBP2 KCNE2 ABRA TMEM270 BCL2L15 P2RY8 ATP6V0D2 LTF BOLL THSD1 SGIP1 RSAD2 DCAKD RNF32 PCDH20 OR2AT4 THEM6 ADRA1B PCDHA2 HMGCS2
EBF3 CSF2RB IL17REL HRG ZC3H11C IGSF22 ZMYND10 SERTM1 TSKS UNC13D ENPP3 CIROP CPA2 COL19A1 EYA1 MLC1 DBN1 EDAR SLC30A4 RP1 DNMT3L CHPT1 GPX2 CMTM5 ENTPD6
KLRF1 DNAAF1 PADI6 FOXD1 TYROBP ZNF764 SEPTIN8 NDST4 ASB17 NNMT INO80B VSIR MT2A MYBPHL EVPL TIMCC ARHGEF16 PCDHGB3 MFAP5 WEE2 GOLGA7B TRPV6 CBLN3 SLC35H1 AMH
CLIP4 VSIG10L2 RIN1 ASNSD1 OTP WDR93 CAMK2D RPL10 IGSF21 XDH FMR1NB SLC18A1 PGC CRYBB3 ANKRD55 KCNA5 NFKBIZ SPMIP8 WNT10B LYL1 TRA2A EXOC1L UGT1A7 RGPD4 TGM6
CHPF2 THRAP3 HOPX CALHM3 CD226 TWIST1 MYPN SIGLEC9 SPDYE9 SPOP HTRA4 LTB B4GALNT2 NHLRC4 PVRIG CHRNB2 CYP4B1 PATE3 KRT16 SFI1 GALNT5 S100B FKBP1C BAHCC1 XRCC2
CXorf65 ARHGAP40 SPINT4 RASL11A MSX1 MYOM3 ADAT3 FAM167B ZNF132 P2RY6 CCDC178 CEACAM20 C15orf61 PERM1 GTF2H4 AGR3 FZD1 SLC23A1 FBXL22 PRTG HUS1B COX18 TAS2R50 CHRNA10 MR1
PLVAP SLC4A1 NDP MAP3K7CL ADGRD1 TRIM60 WDR49 ANKRD61 ACVR1 ACKR1 PATE2 LGALS14 RRAGA CYFIP2 RNASE6 TECRL EREG CBL STMN4 UBA1 SAMD11 OTOP1 PRND TMPRSS11D C17orf100
TRIM29 CXorf38 CSAG3 CIMIP7 LDLRAD1 DCST2 UBE2S USPL1 AQP8 RGS11 EMX2 MEP1A RSPH4A ANLN GANAB C5AR1 MORC1 CNDP2 TPTE TRMT11 SUGCT MOBP TNFRSF18 VCAM1 OR2D2
POTED RSPO2 ADGRE3 PLK5 CERS3 IFIT2 HSPB6 PPP1R27 ABO EIF2AK1 COX7B2 UTS2R ALOX5AP SELENOH CD96 GPR179 GJC2 TMEM61 GPR183 ZDHHC13 IL2RA DERPC CXorf58 TMEM132D RASA4
ZDHHC24 DPF3 ANGPTL5 HACD3 LCN2 GOLGA8T COL20A1 PLPP4 GLT6D1 CORO6 SCN2B USP54 RBAK LRRC71 PNLIP LY6K DGKB ZNF71 LRRC55 ZCCHC9 PARVG PSD2 NAPSA CNGB3 RNF17
EBF2 PLA2G2C RBIS NR5A1 SPX
